Organism: Rattus norvegicus
Source: Enrichr library DrugMatrix
Set type: genes differentially expressed in rat or human cells and tissues after a compound
Resource: https://ntp.niehs.nih.gov/drugmatrix/

Up-regulated or higher (316):
Abcb6 Abcc2 Abcc3 Abcd3 Acaa1b Acads Acox1 Acox2 Acsl4 Acsm2 Acta2 Acy1 Adh4 Afg3l2 Ahcy Ak3 Akr1a1 Akr1b15 Akr1c14 Akr1d1 Akr7a3 Alas1 Aox1 Ap2m1 Apoa1
Arhgap8 Atf3 Atp5f1c Atp5pb Bcap31 Bkgd Bnip3l Bola1 Bola3 Bpnt1 Bsg Btf3 Btg2 Bud23 C1qbp Camk2n1 Canx Cavin3 Cd14 Ces1c CES5 Ciapin1 Cidea Clpx Clu
Cmbl Cops4 Copz1 Coq3 Cox18 Cox7a2l Cox7b Cpq Cpt1a Cpt2 Crat Creg1 Ctsl Cyb5a Cycs Cyp1a1 Cyp2c6 Cyp3a18 Cyp3a23-3a1 Dars1 Dcakd Decr1 Dhrs1 Dhrs3 Dnajc3
Dnpep Dohh Dpp4 Dstn Ebpl Echs1 Eci3 Eef2 Ehhadh Eif3g Eif4ebp1 Emc10 Emc3 Enc1 Epb41l5 Epcam Ephx1 Fads1 Fam120a Fbxw5 Fgf2 Fkbp11 Ftcd Fzd5 Gadd45a
Gamt Gars1 Gck Gclc Gclm Gda Gdf15 Glyatl2 Gpx2 Grhpr Grpel1 Gsr Gsta2 Gstm1 Gsta3 Gstp1 Gstt1 Gstt3 Haao Hadh Hadhb Hbs1l Herpud1 Hexa Hibadh Hikeshi
Hmgcr Hmgn3 Hmox1 Hpn Hprt1 Hspa8 Hspb8 Hspe1 Ibsp Ifrd1 Il1rap Insig2 Irak1 Isyna1 Itpa Katnbl1 Kcna2 Klf6 Klf9 L3mbtl2 Lamtor1 Ldhd LOC120102456 LOC302085 Lrpprc
Mal2 Manba Mcrip2 Me1 Mfsd2a Mif Minpp1 Mrpl14 Mrpl17 Mrpl9 Mrps31 Mrps7 Msmo1 Mvk Napa Ndufb10 Nedd4l Nedd8 Nit1 Nme2 Nop9 Npm1 Nqo1 Nr0b2 Nudt4
Nudt7 Odc1 Ola1 Orm1 Osbpl9 P2ry2 Pabir1 Pacsin2 Parp16 Pbld1 Pck1 Pcsk6 Pdia3 Pdlim1 Pecr Pfdn1 Pgam1 Pgk1 Pgrmc1 Pitrm1 Plin3 Plpp2 Pmpca Pnpla2 Pnrc1
Pon1 Ppcs Ppp4r3a Prdx1 Prdx2 Prps1 Psma1 Psma2 Psma4 Psma5 Psma6 Psmb3 Psmb7 Psmc1 Psmc2 Psmc4 Psmc5 Psmd3 Psmd5 Psmd6 Psme1 Ptgr1 Pxmp4 Rab11a Rab5if
Rack1 Rad23b Rbis Rbpms2 Reep6 Retreg1 Retsat Rexo2 RGD1561181 RGD1563521 RGD1564906 Rheb Rnaset2 Rnf139 Rpl10a Rpl12 Rpl23 Rpl32 Rpl39 Rps11 Rps15 Rps19 Rps3a Rps6 Samm50
Sar1b Sccpdh Sec22b Selenbp1 Selenop Serp1 Serpina10 Sert1 Shmt2 Slc22a1 Slc22a18 Slc25a20 Slc3a2 Slc40a1 Slc48a1 Smad5 Snx5 Sod2 Son Srm Srrm2 Srsf5 Srxn1 Stbd1 Suclg1
Swi5 Tacr1 Taldo1 Tbce Tcp1 Tfrc Thnsl2 Timcc Timm10b Tjp1 Tmed10 Tmed2 Tmem14c Tmem150a Tmem176a Tmem205 Tmem41a Tmem97 Tmt1a Tprg1l Tpsb2 Trap1 Trappc6a Tsku Tubb4b
Ube2g2 Ubqln1 Ugdh Ugp2 UGT1A6 Ugt2b15 Usp14 Usp5 Vdac2 Vmp1 Vnn1 Wdr83os Yars1 Ywhah Zfp354a

Down-regulated or lower (284):
Aadac, Aadat, Abca8a, Abcb11, Abcc6, Abhd14b, Acaa2, Acadm, Acly, Acp2, Acsl1, Adh1c, Adora3, Adtrp, Auh, Agxt2, Aif1, Alas2, Alb, Alcam, Aldh3a2, Amacr, Ammecr1l, Ang, Apoa5,
Apoc1, Apoe, Arf5, As3mt, Asgr1, Asgr2, Atp5f1a, Atp5mc1, Atp5mc3, Atp5mf, Avpr1a, Baat, Bach1, Bckdhb, Bri3, C1qa, C1qb, C1qc, C1s, C2, C3, C4bpa, C4bpb, C5h1orf210, C9,
Ca3, Calm2, Carhsp1, Ccdc126, Ccdc80, Ccl6, Cd302, Cd74, Cdc50a, Cdh1, Cdip1, Cdo1, Cebpa, Cela1, Cfi, Churc1, Cisd1, Clp1, Cmpk1, Comt, Cops9, Cpb2, Crem, Crym, Csad,
Csrp1, Cth, Cxcl12, Cyp1a2, Cyp2a2, Cyp2c11, Cyp2e1, Cyp2f4, Cyp4f6, Dab2ip, Dcxr, Ddc, Dgat2, Dlc1, Dmgdh, Dnase1l3, Dpyd, Eef1b2, Enpep, Enpp3, Ephx2, Etfb, F10, Fabp1, Fabp7,
Fasn, Fbp1, Fbxo9, Fcna, Fetub, Fgb, Fmo1, Fmo3, G0s2, G6pc1, Gbe1, Gc, Gchfr, Gckr, Gdi2, Gjb1, Gk, Glod5, Glul, Gne, Gnmt, Gspt1, Gucy1b2, Hacl1, Hal,
Hao2, Hmga2, Hnrnpk, Hp, Hsd17b2, Hsd17b6, HSD3B, Hspa5, Htra1, Id3, Igfbp3, Inhbe, Isca2, Itih3, Itih4, Itm2c, Kat2b, Khk, Pnp, Kynu, Lamp2, Lamtor2, Lcat, Ldha, Ldhal1,
Lhpp, Lipc, LOC120101643, Lrp1, Luc7l2, Lypla1, Manf, Map2k5, Mat1a, Mbl1, Mgat4b, Mgmt, Mgst1, Mpc1, Mrpl15, Mrpl43, Msrb1, Mst1, Mtarc1, Mtarc2, Mtch2, Ndufa5, Ndufb11, Ndufb8, Ndufs7,
Nipsnap1, Nit2, Nlgn2, Nnt, Npc2, Nptxr, Nrep, Nt5e, Oaf, Osgin1, P4hb, Pah, Papss2, Pdia4, Pdia5, Pemt, Pigr, Plbd2, Plg, Polr2i, Pon2, Popdc2, Ppa1, Ppp1r3c, Prkd3,
Proc, Prodh1, Prodh2, Prph, Pttg1ip, Pxmp2, Pyroxd2, Qprt, Rab29, Rarres2, Rbp1, Rcl1, Rdh16, Reln, RGD1565889, Rida, Rnase4, Rnls, Rpl10, Rpl35a, Rpl6, Rps17, Rps8, RT1-Da, Sc5d,
Scp2, Sdc2, Sdhb, Sds, Sec11a, Selenow, Serpina3c, Serpina3m, Serpina3n, Serpind1, Serping1, Shfl, Sigmar1, Slc10a1, Slc19a2, Slc25a30, Slc27a2, Slc37a4, Slc38a3, Slc66a2, Slco1a1, Slco2b1, Smim14, Snw1, Sod1,
Sparc, Spp2, Srd5a1, Stac3, Stard10, Stat2, Sub1, Sult1a1, SULT1C1, Sult1e1, Sult2a1, Tarbp2, Tbca, Tm4sf4, Tmbim6, Tmem256, Tmem50a, Tpt1, Tsc22d1, Tspan12, Ttn, Txn1, Txnip, Tyrobp, Upb1,
Uqcc2, Uqcrh, Use1, Vegfa, Vkorc1, Vtn, Wfdc2, Ypel3, Zfp36l1

Gene list: Dipyrone-1636 mg/kg in Water-Rat-Liver-3d
